CPC015 MCF7 24H-naltrexone hydrochloride-10.0
Homo sapiens, Enrichr library LINCS L1000 Chem Pert

Set type: genes differentially expressed after treatment with a drug or compound
Resource: https://clue.io/

Up-regulated or higher (42):
ACSBG1, DDB2, TAF1A, EI24, VPS26C, FAM163A, BAZ2A, AKR7A2, ANGEL2, CLEC4A, CRYZ, UBQLN2, DGCR6L, APOE, RAD50, GNL3L, ELOVL6, SH3BP5, ARL4A, RAC2, DYRK1B, FASTKD2, CD47, ATP2B1, PNP,
ADAP2, DUSP22, CCDC177, PSMB10, NVL, ADH5, ECH1, MISP, FAM234B, CEP83, CA3, ELAVL2, CNOT4, FDFT1, MARS1, CFLAR, NR1H2

Down-regulated or lower (99):
ACOT13 ACTA1 ACTB ADAM5 ADCY1 ADGRE3 AGRN AHI1 AKR1C1 ALOX12 ALOX12B AMBRA1 AMD1 AMH AMZ2 ANKHD1 ANKLE2 ANKRD12 ANKRD27 ANXA3 AP1S1 APPBP2 ARHGAP26 ARL1 ARMC8
ARMCX5 ARSB ASB1 ASNS ATP5MJ ATP6V0A1 ATP6V1D BCL6 CA12 CAT CD47 CDC14A CDC16 CDH18 CES3 CIAO3 COL4A6 COL5A1 COMT CYB5B DAXX DBN1 DCAKD DEGS1 DLX4
DUSP3 EED EIF3H EIF4G1 FGFR2 FOLH1 FRAT1 FRAT2 FXYD3 GABRG2 GARNL3 GAS7 GFI1B GK GNAS GNB3 GPX7 GRID2 GTPBP4 GUCY1A2 H2AC8 HROB IKBKE IL1B IRS4
JMJD6 KIF14 KXD1 LAGE3 MAP4K5 MRM2 NENF PAFAH1B3 PIP4K2B PSME2 PTPRC RFC2 SACK1E SNCA STAT5B TFDP1 TIMM17B TRAM2 USP7 WASHC4 ZC2HC1C ZNF783 ZNHIT2 ZNHIT6
